Organism: Homo sapiens
Source: CM4AI KOLF21J CRISPRi Gene Perturbation Atlas, Harmonizome

Up-regulated genes (210):
ABHD18, ACOX2, ACSL5, ACVRL1, ADAM8, ADAMTSL5, ADGB, ADRA1B, AKAP9, ALX3, AMN, ANLN, ANP32B, ARHGAP20, ARPP19, ASH2L, ATF7IP, BANF2, BARHL1, BHMT2, BLOC1S1, BPIFB1, BTN3A2, C10orf90, C17orf113,
C1orf232, C5AR2, C9, CAPN9, CBLL1, CCDC50, CCR6, CD22, CD3E, CFAP161, CFAP206, CFAP45, CFAP99, CHRM4, CIDEA, CLDN14, CLDN20, CLEC4D, CPB2, CSF3R, CTAGE1, CYP1A1, DBX2, DDIAS, DEFB109B,
DHRS7C, DISP1, DKK1, DLX5, DMAP1, DNAJC22, DRD2, DYNLT2B, EGFL7, EMID1, ENPP5, EXOC1L, F2R, FAM117A, FGF16, FNDC1, FRG2C, FZD6, GAREM2, GARIN4, GCSAML, GPAT2, GPR149, GPR20, GPR52,
GPR55, GPR84, H2BK1, H2BW1, HBA1, HDGFL1, HNRNPC, HPS5, HPX, HRCT1, HTR1E, HYAL1, IL11, IL37, IQCF1, IQCM, ITGB2, KDM1B, KISS1, KLHDC8A, KLHL20, KRTAP26-1, LEP, LOC124905976, LPO,
LST1, LTB4R2, MAP3K1, MAS1, MFAP5, MGP, MSX2, MTTP, MYZAP, NAPSA, NDUFA12, NEFM, NHLRC4, NOG, NOS2, NPY2R, NUTM2F, OCEL1, OR13A1, OR1L8, OR2L3, OR4F17, OR51I2, OR52E4, OR52H1,
OTOP3, P2RX6, PAX8, PCDHA13, PDP2, PDZD9, PLAAT2, PNLIPRP3, PRELID1, PRR4, PRSS8, PSMD4, PTCRA, PTGS1, PTH1R, QSOX1, REG4, RFC3, RGS4, RHD, RLN2, RPL23, RPS11, RSPH4A, S100G,
SAMD10, SAMD5, SCNN1B, SELPLG, SKOR1, SLAMF6, SLC22A25, SLC22A4, SLC28A2, SLC34A3, SLC39A5, SLFN11, SMAD5, SMARCD1, SMIM22, SMYD1, SNX25, SOAT2, SPINK4, STING1, STMN4, TACR2, TAS1R1, TAS2R46, TBC1D10C,
TBC1D3I, TEDC2, TEKT1, TF, THOC7, THSD7A, THSD8, TMEM132C, TMEM176A, TMPRSS12, TOP3A, TPBGL, TPPP, TPTE, TRIM74, TRIM77, TRPM5, TRPV6, TTC36, TUBB2B, TUBB8B, UBE3D, UPK1B, WEE1, WNT7B,
WNT9B, XK, ZBTB42, ZBTB8B, ZC3H11D, ZIM2, ZNF2, ZNF556, ZNF560, ZNF726

Silenced gene: GOLPH3
